Dexamethasone_NCI-H2122
Homo sapiens, Harmonizome dataset Tahoe Therapeutics Tahoe 100M Perturbation Atlas

Dexamethasone perturbation in NCI-H2122 cell line (Tahoe Therapeutics)

Set type: drug perturbation
Association: gene-drug perturbation associations by differential expression of gene following drug perturbation
Measurement: gene expression by RNA-seq

Increased expression (100):
- PDE4D (phosphodiesterase 4D)
- ESYT2 (extended synaptotagmin 2)
- NALF1 (NALCN channel auxiliary factor 1)
- TANC2 (tetratricopeptide repeat, ankyrin repeat and coiled-coil containing 2)
- ELL2 (elongation factor for RNA polymerase II 2)
- S100P (S100 calcium binding protein P)
- TOP1 (DNA topoisomerase I)
- KCMF1 (potassium channel modulatory factor 1)
- PICALM (phosphatidylinositol binding clathrin assembly protein)
- MAP4K4 (mitogen-activated protein kinase kinase kinase kinase 4)
- IGF2 (insulin like growth factor 2)
- TXNRD1 (thioredoxin reductase 1)
- SACK1A (scaffolding CK1 anchoring protein A)
- NCOA3 (nuclear receptor coactivator 3)
- EFNA5 (ephrin A5)
- NCKAP1 (NCK associated protein 1)
- DNER (delta/notch like EGF repeat containing)
- TSC22D2 (TSC22 domain family member 2)
- SPOCK1 (SPARC (osteonectin), cwcv and kazal like domains proteoglycan 1)
- DSPP (dentin sialophosphoprotein)
- UGCG (UDP-glucose ceramide glucosyltransferase)
- MAP3K2 (mitogen-activated protein kinase kinase kinase 2)
- FNDC3B (fibronectin type III domain containing 3B)
- ZFC3H1 (zinc finger C3H1-type containing)
- SLC39A8 (solute carrier family 39 member 8)
- BZW1 (basic leucine zipper and W2 domains 1)
- SLTM (SAFB like transcription modulator)
- ATP2C2 (ATPase secretory pathway Ca2+ transporting 2)
- PM20D1 (peptidase M20 domain containing 1)
- AKAP12 (A-kinase anchoring protein 12)
- ZC3HAV1 (zinc finger CCCH-type containing, antiviral 1)
- B4GALT5 (beta-1,4-galactosyltransferase 5)
- LMO7 (LIM domain 7)
- SLC7A2 (solute carrier family 7 member 2)
- S100A9 (S100 calcium binding protein A9)
- FNDC3A (fibronectin type III domain containing 3A)
- BIRC3 (baculoviral IAP repeat containing 3)
- DTNA (dystrobrevin alpha)
- HOMER2 (homer scaffold protein 2)
- TCF7L2 (transcription factor 7 like 2)
- HSPH1 (heat shock protein family H (Hsp110) member 1)
- SERPINE1 (serpin family E member 1)
- PITPNC1 (phosphatidylinositol transfer protein cytoplasmic 1)
- CCNY (cyclin Y)
- PNRC1 (proline rich nuclear receptor coactivator 1)
- PIAS1 (protein inhibitor of activated STAT 1)
- SMURF1 (SMAD specific E3 ubiquitin protein ligase 1)
- PLOD2 (procollagen-lysine,2-oxoglutarate 5-dioxygenase 2)
- KRT6A (keratin 6A)
- USP3 (ubiquitin specific peptidase 3)
- RNF145 (ring finger protein 145)
- CTNND1 (catenin delta 1)
- IRS2 (insulin receptor substrate 2)
- IQGAP1 (IQ motif containing GTPase activating protein 1)
- CSGALNACT1 (chondroitin sulfate N-acetylgalactosaminyltransferase 1)
- VIRMA (vir like m6A methyltransferase associated)
- HELZ (helicase with zinc finger)
- MEF2A (myocyte enhancer factor 2A)
- FAM13A (family with sequence similarity 13 member A)
- RIOK3 (RIO kinase 3)
- CENPF (centromere protein F)
- FTH1 (ferritin heavy chain 1)
- YY1AP1 (YY1 associated protein 1)
- TAF1D (TATA-box binding protein associated factor, RNA polymerase I subunit D)
- SMG6 (SMG6 nonsense mediated mRNA decay factor)
- LAMB3 (laminin subunit beta 3)
- SGPP2 (sphingosine-1-phosphate phosphatase 2)
- TMEM165 (transmembrane protein 165)
- TXNIP (thioredoxin interacting protein)
- MORC3 (MORC family CW-type zinc finger 3)
- GPBP1 (GC-rich promoter binding protein 1)
- DLG1 (discs large MAGUK scaffold protein 1)
- TES (testin LIM domain protein)
- RAB7A (RAB7A, member RAS oncogene family)
- DOCK4 (dedicator of cytokinesis 4)
- ANKRD37 (ankyrin repeat domain 37)
- AKAP13 (A-kinase anchoring protein 13)
- FAF1 (Fas associated factor 1)
- LPP (LIM domain containing preferred translocation partner in lipoma)
- ATXN1 (ataxin 1)
- GNAQ (G protein subunit alpha q)
- SREK1 (splicing regulatory glutamic acid and lysine rich protein 1)
- PJA2 (praja ring finger ubiquitin ligase 2)
- USP47 (ubiquitin specific peptidase 47)
- CD109 (CD109 molecule)
- BDP1 (BDP1 general transcription factor IIIB subunit)
- HSPD1 (heat shock protein family D (Hsp60) member 1)
- WDR45B (WD repeat domain 45B)
- HSPA9 (heat shock protein family A (Hsp70) member 9)
- PTBP2 (polypyrimidine tract binding protein 2)
- TMTC2 (transmembrane O-mannosyltransferase targeting cadherins 2)
- RYBP (RING1 and YY1 binding protein)
- GBE1 (1,4-alpha-glucan branching enzyme 1)
- RLF (RLF zinc finger)
- SIK3 (SIK family kinase 3)
- KDM6A (lysine demethylase 6A)
- DYRK1A (dual specificity tyrosine phosphorylation regulated kinase 1A)
- SPAG9 (sperm associated antigen 9)
- EPRS1 (glutamyl-prolyl-tRNA synthetase 1)
- EIF1 (eukaryotic translation initiation factor 1)

Decreased expression (100):
- ELF3 (E74 like ETS transcription factor 3)
- PTMA (prothymosin alpha)
- VIM (vimentin)
- RPL26 (ribosomal protein L26)
- RPLP1 (ribosomal protein lateral stalk subunit P1)
- UBC (ubiquitin C)
- NPM1 (nucleophosmin 1)
- ASPH (aspartate beta-hydroxylase)
- IER3 (immediate early response 3)
- DNAJC5 (DnaJ heat shock protein family (Hsp40) member C5)
- HNRNPA2B1 (heterogeneous nuclear ribonucleoprotein A2/B1)
- GAPDH (glyceraldehyde-3-phosphate dehydrogenase)
- VMP1 (vacuole membrane protein 1)
- ENO1 (enolase 1)
- ETS2 (ETS proto-oncogene 2, transcription factor)
- MGAT5 (alpha-1,6-mannosylglycoprotein 6-beta-N-acetylglucosaminyltransferase)
- JUN (Jun proto-oncogene, AP-1 transcription factor subunit)
- BRIP1 (BRCA1 interacting DNA helicase 1)
- RPS8 (ribosomal protein S8)
- SQSTM1 (sequestosome 1)
- MCL1 (MCL1 apoptosis regulator, BCL2 family member)
- CD2AP (CD2 associated protein)
- EIF4A3 (eukaryotic translation initiation factor 4A3)
- LOC112694756 (uncharaterized LOC112694756)
- SMAD3 (SMAD family member 3)
- SYT1 (synaptotagmin 1)
- B2M (beta-2-microglobulin)
- RPL37A (ribosomal protein L37a)
- CTNNA1 (catenin alpha 1)
- LOC102724023 (glutamine amidotransferase class 1 domain containing 3B)
- BCAS3 (BCAS3 microtubule associated cell migration factor)
- SMARCC1 (SWI/SNF related BAF chromatin remodeling complex subunit C1)
- RNF213 (ring finger protein 213)
- SMG1 (SMG1 nonsense mediated mRNA decay associated PI3K related kinase)
- TNRC6B (trinucleotide repeat containing adaptor 6B)
- CEACAM6 (CEA cell adhesion molecule 6)
- CANX (calnexin)
- BHLHE40 (basic helix-loop-helix family member e40)
- ARIH1 (ariadne RBR E3 ubiquitin protein ligase 1)
- HNRNPU (heterogeneous nuclear ribonucleoprotein U)
- STK4 (serine/threonine kinase 4)
- RPL35A (ribosomal protein L35a)
- NIPSNAP2 (nipsnap homolog 2)
- LUC7L2 (LUC7 like 2, pre-mRNA splicing factor)
- EIF2S3 (eukaryotic translation initiation factor 2 subunit gamma)
- SLC2A1 (solute carrier family 2 member 1)
- ANXA2 (annexin A2)
- SPTAN1 (spectrin alpha, non-erythrocytic 1)
- RNF19A (ring finger protein 19A, RBR E3 ubiquitin protein ligase)
- POLR2A (RNA polymerase II subunit A)
- SPTBN1 (spectrin beta, non-erythrocytic 1)
- FNIP1 (folliculin interacting protein 1)
- TAX1BP1 (Tax1 binding protein 1)
- GALNT2 (polypeptide N-acetylgalactosaminyltransferase 2)
- TOX (thymocyte selection associated high mobility group box)
- MARK3 (microtubule affinity regulating kinase 3)
- MATR3 (matrin 3)
- NEDD4L (NEDD4 like E3 ubiquitin protein ligase)
- TPT1 (tumor protein, translationally-controlled 1)
- PFKFB4 (6-phosphofructo-2-kinase/fructose-2,6-biphosphatase 4)
- SEPTIN2 (septin 2)
- ERN1 (endoplasmic reticulum to nucleus signaling 1)
- HS2ST1 (heparan sulfate 2-O-sulfotransferase 1)
- CSDE1 (cold shock domain containing E1)
- PNN (pinin, desmosome associated protein)
- EIF2AK2 (eukaryotic translation initiation factor 2 alpha kinase 2)
- CALR (calreticulin)
- TBC1D8 (TBC1 domain family member 8)
- FUS (FUS DNA/RNA binding protein)
- UBA6 (ubiquitin like modifier activating enzyme 6)
- AHNAK (AHNAK nucleoprotein)
- NDRG1 (N-myc downstream regulated 1)
- H3-3B (H3.3 histone B)
- ARB2A (ARB2 cotranscriptional regulator A)
- GPATCH2L (G-patch domain containing 2 like)
- RAB6A (RAB6A, member RAS oncogene family)
- GPC6 (glypican 6)
- TBC1D22A (TBC1 domain family member 22A)
- EEF1G (eukaryotic translation elongation factor 1 gamma)
- LPGAT1 (lysophosphatidylglycerol acyltransferase 1)
- ARRDC3 (arrestin domain containing 3)
- RPL19 (ribosomal protein L19)
- DDIT4 (DNA damage inducible transcript 4)
- SIPA1L1 (signal induced proliferation associated 1 like 1)
- MIER1 (MIER1 transcriptional regulator)
- RPS4X (ribosomal protein S4 X-linked)
- PLEC (plectin)
- ACTN4 (actinin alpha 4)
- SLC38A2 (solute carrier family 38 member 2)
- SRSF4 (serine and arginine rich splicing factor 4)
- IMMP2L (inner mitochondrial membrane peptidase subunit 2)
- ARL15 (ARF like GTPase 15)
- TRPC4AP (transient receptor potential cation channel subfamily C member 4 associated protein)
- GNB1 (G protein subunit beta 1)
- HSP90AA1 (heat shock protein 90 alpha family class A member 1)
- ZBTB20 (zinc finger and BTB domain containing 20)
- ABTB2 (ankyrin repeat and BTB domain containing 2)
- ASH1L (ASH1 like histone lysine methyltransferase)
- MYL6 (myosin light chain 6)
- FAM107B (family with sequence similarity 107 member B)
